# L-Eflornithine (monohydrochloride)_LoVo

Organism: Homo sapiens
Source: Harmonizome dataset Tahoe Therapeutics Tahoe 100M Perturbation Atlas
Set type: drug perturbation
Association: gene-drug perturbation associations by differential expression of gene following drug perturbation
Measurement: gene expression by RNA-seq

L-Eflornithine (monohydrochloride) perturbation in LoVo cell line (Tahoe Therapeutics)

Increased expression (100):
GPRC5A, FLNB, CD55, TPT1, HSP90AB1, HSPA5, PABPC1, EZR, VCL, ACTN4, DSPP, TMSB10, HSP90B1, EEF2, RPL3, LDHA, ACTG1, ENO1, KRT8, PTMA, CALB1, MSI2, SEC31A, ITGA6, UBC,
ANXA2, CANX, AKAP13, PKM, LAMB3, RPL4, EEF1A1, RPLP1, PPP1R15A, CALU, F3, PGK1, SLCO1B3, IQGAP1, RPL23, ANXA11, CTNNA1, RPL34, MYH9, RRBP1, SERPINB5, TSPAN8, BAIAP2L1, RPL31, RPS3,
TTC3, EIF3A, EIF4B, TBC1D8, ITPRID2, CTNND1, KRT18, MYO6, CLDN4, DSCAM, ESYT2, VEGFA, LRRFIP1, NCOR2, CSDE1, ELF3, EEF1G, CALR, RPL37, SLK, PLAC8, GMDS, KRT19, EIF4A2, RPLP0,
GCNT3, SRRM2, MYH14, EMP1, INSIG1, ETNK1, PDXDC1, AHNAK, DNAJC5, UBE2H, RAB1A, S100A6, P4HA1, CD9, GOLGA4, RBM25, GOLGB1, RPL27A, PERP, EPHA2, GOLGA3, RPS11, TBL1XR1, RPL14, RACK1

Decreased expression (100):
RPS2, PDE4D, TXNRD1, PTPRG, SLC12A2, ATXN1, RNF145, NAMPT, CCSER1, CCND2, ARL15, ATP2B1, SIPA1L1, NEDD4L, IMMP2L, PLEKHG1, EXT1, TAS2R14, WWOX, ARHGAP29, SLCO1B3-SLCO1B7, TCF12, NCOA7, RFX3, LRBA,
RPL9, BTBD9, SMYD3, IL6ST, TNFRSF21, GCLC, NEBL, PARD3B, CCPG1, GPHN, PLEKHH2, ANKHD1, NFKBIZ, EREG, SAMD5, VPS13C, NRXN3, ERO1A, SPINK13, NKTR, MAN1A2, FOXP1, ERRFI1, GOLM2, ARPP19,
CNTNAP2, SPIDR, MYCBP2, KLF5, NIBAN1, MX2, RPS12, TBC1D5, ANK3, VPS13A, RIMKLB, LOC105378220, BLTP1, VPS13B, FAF1, SCLT1, NFIB, BICD1, FBXL17, SNTB1, TTC17, SOS1, PDZD8, ZNF407, NFE2L2,
VTI1A, RPL23A, ICE1, TMTC2, DPY19L1, STT3B, BCAS3, FER, TGFBR2, KIAA1328, RPL17-C18orf32, MAN1A1, ELOVL7, FBXO32, RICTOR, XPR1, TARS1, UBE2B, SQSTM1, MAST4, SLC7A11, HNRNPH1, CAMKMT, RUNX1, ITPR2
